# Seq Primary Hepatocytes Neurotropin GSE132251 1

Organism: Mus musculus
Source: Enrichr library RNAseq Automatic GEO Signatures Mouse
Set type: genes differentially expressed between conditions of a GEO RNA-seq study

Up-regulated or higher (250):
Acadl, Acsl4, Actr2, Actr3, Aifm1, Ampd3, Armcx3, Arpc5l, Asnsd1, Atad1, Atp6-ps, Atp6ap2, Atp6v1c1, Atp6v1d, Atp6v1h, Bcap29, Bccip, Btg1, Bud31, Bzw1, C1d, C1qbp, Caap1, Cacybp, Canx,
Capza2, Cpb2, Carnmt1, Cbx3, Ccdc47, Ccl2, Cct2, Cct8, Cdc50a, Ces2c, Chordc1, Cnbp, Cndp2, Colec12, Cops2, Cpe, Creld2, Cul2, Cxcl1, Cybb, Dcun1d1, Dcun1d5, Ddx3y, Dhx36, Crp,
Dnaja2, Dnajc10, Dnajc2, Dnajc3, Eea1, Eif1a, Eif3j2, Eif3m, Ero1a, Esd, Esf1, Etf1, Etfa, Exosc9, Faf1, Fcf1, Fkbp3, Fmr1, Fnip1, Fth1, Fyttd1, Ghitm, Ginm1, Gm10240, Gm13370,
Gm13461, Gm15542, Gm4631, Gm7666, Gm9892, Gmfb, Gnai3, Gnl3, Gnpnat1, Gpbp1, Gtf2h1, Gtpbp4, Gsr, Hgsnat, Hif1a, Hnrnpa1, Hnrnpa3, Hprt1, Hsp90aa1, Hsp90b1, Hspa5, Hspa9, Hspd1, Hsph1, Ifrd1,
Ikbke, Il1rn, Impact, Itgav, Kif5b, Klhl9, Larp4, Dld, Lhfpl2, Lims1, Lrpprc, Lyset, Magt1, Manf, Matr3, Mfsd1, Mmp12, Mob1b, Mospd1, Mreg, Mtdh, Mup14, Mup16, Mup17, Mup18,
Mup15, Myh6, Naa15, Naa30, Naa50, Nabp1, Nae1, Nampt, Nap1l1, Nars1, Nat8f2, Nop58, Npm1, Nsun2, Nucleolin, Nudcd1, Nus1, Orc4, Pafah1b1, Paip1, Pals2, Pdcl, Pdia3, Pdia4, Pdia6,
Pik3c2a, Pnpt1, Ppa1, Ppid, Ppp1cb, Ppp3cb, Ppp4r2, Prdx1, Prpf39, Psma1, Psma6, Psmc6, Psmd14, Ptges3, Ptges3-ps, Ptp4a1, Lars1, Pum3, Rab11a, Rab18, Rab2a, Rab5a, Rap1a, Rap1b, Rbis,
Rbm3, Retreg1, Riok3, Rlim, Rnft1, Rock1, RP24-545I11.1, Rpe, Rpl15-ps3, Rpl31-ps8, Sarnp, Selenot, Septin7, Serbp1, Serpina7, Siral2, Skp1, Slc16a1, Slc30a4, Slc7a2, Smarca5, Snx5, Sod2, Spcs2, Spcs3,
Srp54a, Srsf1, Srsf10, Srsf3, Srsf5, Srsf7, Ssr1, Strbp, Suz12, Tardbp, Tbc1d15, Tcea1, Tent4b, Tfrc, Thumpd1, Timcc, Tmed5, Tmed7, Tmem123, Tmem70, Tmx1, Tmx3, Tomm20, Tomm70a, Trnt1,
Trp53inp1, Tsr1, Ubd, Ube2q2, Ube3a, Uchl3, Uchl5, Usp14, Utp18, Vamp7, Vapa, Vcam1, Vdac3, Vps35, Vps50, Wapl, Washc4, Xkr9, Xpo1, Xpot, Yae1d1, Yes1, Yme1l1, Znf41-ps, Zranb2

Down-regulated or lower (250):
2900026A02Rik Abca3 Abhd2 Acmsd Acsf2 Adgrg1 Adh1 Agt Ahdc1 Ahsg AI661453 Ankrd52 Anpep Apoa1 Apoc2 Arhgap23 Arid1a Atf5 Atg2a Atp5mc2 Atxn2l B3gat3 Bag3 Bcar1 Bcl9l
Bicc1 Bicra Capns1 Cd276 Cdc42ep1 Cep170b Cep89 Cic Clcf1 Clu Cmip Comt Cox6a1 Cox8a Creb3l2 Crip2 Crtc2 Cyb5r3 Cpn1 Cyp2d10 Cys1 Dab2ip Dag1 Ddr1 Dennd1a
Dhcr24 Dlgap4 Dmpk Dop1b Dot1l Dvl3 Dyrk1b Ecm1 Eeig1 Egr1 Epas1 Epn1 Etl4 Faah Fads2 Fat1 Fau Fblim1 Fbrs Fhl3 Filip1l Fn1 Foxn3 Gm10076 Gm20431
Gm2a GM43796 Gm45234 Gm6136 Gm8624 Grcc10 Grina Gse1 Gstm1 Gstp2 Habp2 Hcfc1r1 Hectd4 Hgfac Hipk2 Hnf1a Hnf4a Hspb6 Hspg2 Igf1 Igfbp1 Inppl1 Iqsec1 Itga3 Jup
Kdm6b Kmt2a Kmt2b Kmt2d Ldb1 Leng8 Limd2 Lmcd1 Lmf2 Loxl2 Lrp1 Lrp5 Lrrk1 Map3k11 Map7d1 Masp1 Mast2 Mbd6 Med15 Mical2 Midn Mims2 Mknk2 Mmp15 Mrtfa Mup13
Mup2 Mxd4 Myl12b Myof Myrf Nav2 Ncdn Ncln Ncor2 Nectin1 Nfic Nfix Nhsl3 Nisch Notch1 Osbpl3 Osgin1 Pdk2 Pdlim7 Per1 Phc2 Pigt Pitpnm2 Plbd2 Plekhg2
Plscr3 Plxnb1 Polr2a Pom121 Ppp1r13l Prex2 Prg4 Pkd1 Prr12 Prrc2a Ptms Ptpn23 Ptprf Pxn Tns1 R3hdm2 Rab1b Rai1 Rai2 Rara Rbms2 Rere Rin3 Ripor1 Rnf44
Rnpepl1 Robo1 Romo1 Rpl27 Rpl27-ps3 Rpl28 Rpl36-ps12 Rpl37rt Rpl5 Rps12-ps3 Rps2-ps10 Rps28 Sall1 Scaf1 Scd1 Sec16a Sema4g Serinc2 Serpina1b Serpina1c Setd1a Setd1b Sh2b1 Shank2 Shroom3
Slc25a23 Slc38a3 Slc67a1 Slco2a1 Smtn Sorbs3 Sox4 Spen Spon2 Sprr1a Srcap Synpo Tacc2 Tagln Tcea3 Tecr Tesk1 Tinagl1 Tle3 Tle5 Tmem184b Tnfsf12 Tnk2 Tnrc18 Tns2
Traf4 Trp53inp2 Ttyh3 Tuba1a Tuba1c Ugt1a1 Ugt1a7c Ulk1 Unc5b Wbp2 Wiz Zbtb4 Zbtb7b Zdhhc8 Zfhx2 Zfp358 Zfp36l1 Zfp385a Zfp598 Zfp687 Zmiz1 Zmiz2 Zswim8 Zyx

Study: GSE132251
